valproic acid-5569
Homo sapiens, Harmonizome dataset CMAP Signatures of Differentially Expressed Genes for Small Molecules

Set type: small molecule perturbation
Association: gene-small molecule associations by differential expression of gene following small molecule perturbation
Measurement: gene expression by microarray

Increased expression (99):
UNC13A, RUNX1, ACSL6, PRB3, ICOSLG, OTUD7B, DRD1, KANSL1L, CBFA2T2, TENT5C, MMP14, CCN1, WIPF1, GPR176, IGF2-AS, SDHB, SLC7A8, PRB1, KIAA0319L, ITGB3, FAM182B, NID1, KLHL29, IDI2-AS1, GABRQ,
C8A, SYN2, ARHGAP4, ZNF440, MAPK14, ZNF37BP, FRS3, FADS3, A2M, H2BC15, DOK1, PIP, PCDHGA3, NRG2, SLC4A1, CACNA1D, CYP2E1, ZFYVE9, SERPINF1, TBC1D22B, CD247, TG, ZNF500, C5AR1, MARK4,
DDX28, SLC2A3, TIMP3, EIF1AY, OLFM1, NCKIPSD, HIPK2, MTHFR, FST, AMPD3, GAS1, PCNX1, KBTBD11, ATF6B, GLYR1, DGAT1, FGF18, MFGE8, PHF20L1, OR10H1, RBFOX1, BICDL1, ANKRD2, AFF2, MYL12A,
PTGIS, REEP2, SIRT5, TRIM29, NOP14-AS1, SPTBN1, STATH, KHK, ZFTRAF1, TMT1A, PRM1, SERGEF, HSF1, CDC14A, CAMK2B, DCAF1, ITM2C, GZMK, GSK3A, PDPN, ACSL5, GNAS, MLANA, ATP10B

Decreased expression (98):
RASSF8 SLC25A23 RPL23AP32 ACYP2 MMP15 MICAL1 ZC3H3 HERC5 MFAP2 SGCG IQCC H3C2 NHEJ1 KLHL21 VPS50 NTF3 C1QTNF3 KRT15 ATOSB ALKBH1 VPS9D1 NEK11 RIGI ABCA7 PDP1
ACBD4 RAB33B ZNF747 STARD5 MAB21L4 DOCK4 RFPL3 IRS2 ROM1 TBX19 PPT2 ANKRD36 HOXB2 TPK1 H2AC16 TUBA3C CRY2 MB MOSPD3 POMGNT1 OSGIN1 ADPRM PLK3 GPATCH2L ZNF778
FBXO31 PTPRS BTBD3 KCNMB3 IPO8 CDK20 CYP2R1 DNA2 PDPR CLEC16A TRPM4 SLC7A9 RASAL1 RSPH14 PROS1 TMEM39B FLJ11710 GLS2 TMEM132A HERC3 MICOS10P1 CA5BP1 EMSY B3GNT3 MANBA
C8ORF60 TMEM209 HLCS B9D2 TMEM120B AXIN1 LIME1 ZNF862 H2AC14 VIM GTF2A1 ZNF767P MKNK1 OSMR FAAH STK25 ATP10D HCFC2 WLS MECR BAHCC1 NEAT1 DNMT3A
